Organism: Homo sapiens
Source: Enrichr library L1000 Kinase and GPCR Perturbations
Set type: genes differentially expressed after knockdown, knockout, mutation or overexpression of the named gene
Resource: https://clue.io/

Up-regulated or higher (300):
HTR7, ADAM3A, POU3F4, GRIA4, CDHR5, BCAT2, GP5, MAGEC1, RAD51D, DOCK6, CMKLR1, POU3F3, GSTT4, RSPH6A, TRGV5, XPNPEP1, SPATA1, RELA, KRT84, SSNA1, NOX3, TBCD, ZNF79, PPIA, MYEF2,
VPS53, SLCO1A2, SIK2, B4GALT7, CACNA1B, IL2, LLPH, CD300A, E2F2, AAR2, HLA-DRB4, CPT1A, KCNK10, BTF3P11, HESX1, MT1G, WT1-AS, LPAR4, MYO5A, ERICH1, MYLK3, SLC30A10, INPP5K, DTWD1, SS18,
AP2M1, ENTPD2, KCNJ5, IL12RB1, ZNF236, FBXO22, MPPED1, KCNC3, TUBB7P, BPNT1, PDE6G, PTPRJ, FRMD4B, SNAPC3, B9D2, EYA3, ST20, RAB40AL, POLH, PHAF1, CLEC4M, XCL1, PRDM5, ZNF350, LOC100507164,
KRT3, RASGRP2, CILK1, SIGLEC8, INSL3, SH2D3C, AVPR1B, ZNF770, PANK3, PNLIPRP2, CDC73, KCNH6, ARL2BP, MTNR1B, SMAD6, TRA2A, CHRNE, SYCP1, ZHX3, GFER, APC2, RREB1, CTAGE1, TMUB2, ABO,
SLC9A3, KPNA1, TSR3, CFTR, SRY, PHLDB1, TTC38, HMHB1, PTPRB, PCDH11X, TRAPPC8, CYTH3, CYRIB, SCNN1D, GCK, ATF5, ACTL7B, SLC26A1, SOX30, TOP3A, CYP11A1, CDK13, PPIAL4A, FAM182A, PKM,
LLGL1, PKLR, OCM2, MCF2, GPALPP1, MAP2K4, INF2, TNFRSF8, UBXN1, SLC19A4P, RABEP1, QSER1, LINC00474, MAGOH2P, ZNF613, PCDHGA10, CHST5, ANKRD26, GLP1R, CYP2A7P1, CCR8, CACNB2, GNA12, SAP30L, PTGER3,
TNP2, TSKS, OR7E24, OPRL1, MXD4, AQP6, TARS1, POFUT2, UTP14C, RMC1, PABPC1, MKRN3, CCDC57, CHRND, BUD31, BTBD7, FTL, CROCC, PDE3A, LATS1, FOXI1, ST7L, TRIO, PPP4R4, CACNG5,
INSL5, INTS15, PRDM9, PKD2L2, GPR4, AVPR1A, OR2H1, OXCT2, ATP5MJ, SLC12A4, CHRNB3, HIF3A, GRIP1, IFNA6, DICER1, KCND1, ATF2, RAP2B, CNDP2, GALR1, CTIF, CRYBB3, HNF4A, IFNA2, EPM2A,
CHMP4A, SPATA31C2, MAGEB4, LILRB4, SAP30, RRH, TSSK1B, CYSLTR1, PTPN9, OR7C1, ATP2B3, YIPF4, ADRB3, NOVA2, FLT4, TRPC3, ZNF460, LOC441601, LMAN1L, KMT2D, BDKRB1, TAAR5, PRO2012, SMIM2, TMLHE,
HNF1A, INSRR, TBC1D2B, ARHGEF15, THAP3, PTCH2, TSPY1, THPO, ASMTL-AS1, NSDHL, NR5A1, SPACA1, CD63, NEU2, BOK, ADARB2, AGFG2, CHRNA10, HTR3B, PCDHGA1, BLZF1, POTEKP, POMP, H2AC18, IQCE,
NPY2R, PPIB, VRK3, RHEB, SLC66A3, GPR75, KCNMB3, SEMA4G, RPL10A, LOC100131532, H2BC3, TBC1D29P, KRT36, SIGLEC1, STK3, IL4, PART1, CYLC1, MEAK7, SCARB1, IZUMO4, RFPL3S, BCL7B, AP2S1, SLC28A2,
KCNQ4, TRH, CDKN2A-AS1, BANF1, GPR50, VPS41, PDX1, ANKRD53, IL12B, SOCS1, CHCHD3, SOX1, TRAF3, TRMT9B, F2RL3, NDUFAF5, KLF15, OPA3, RNF7, FLJ13224, GFRA2, CALCB, PIAS2, GCNT4, AVEN

Down-regulated or lower (300):
OMP, HTR6, SLC22A13, MAU2, GARNL3, CXCR5, TAF6L, GIT2, JPH2, ZDHHC18, GLRA3, KPNB1, IL21, NUP188, PDYN, PRO2964, RHOBTB2, PHKA2, ANKS1B, MARCHF7, RPS25, TRMT44, SRP9, EEF1B2, SIGLEC7,
GRIN1, EMC3, S1PR2, CFAP68, DDOST, FOXE3, EXOSC5, CCNI, B4GALNT1, ATXN3L, R3HCC1L, SUGP1, MAP3K19, KIR3DL1, OR7A17, ZNF384, XRCC6, SMAD5-AS1, RPS3A, RPL13A, APBB1, OR1D2, ATXN8OS, NACA4P, L2HGDH,
ATXN2L, MAD2L1BP, GPATCH2L, CAPN11, C14ORF56, ARAP2, AKAP8, JHY, PLA2G2F, DENND4C, CDC5L, CABP5, LY9, ARL4D, ZNF253, RPL4, ID2B, PLEKHG6, XCR1, MBOAT7, LRRN2, RFC1, MED9, OR7E87P, TAS2R13,
TRPM1, PCDHB1, SMG7-AS1, CNTN5, SPDEF, HYDIN, VPS50, SLC9A7, TBR1, DUSP4, KIF24, TAF1, PRAMEF10, BRD7P3, MOS, NPM1, KNL1, HRH3, LINC02249, HS3ST3B1, TMEM186, CPNE6, OR3A1, GJA9, L3MBTL1,
RPL3, PCDHGB5, SHOX, CCDC144A, CHERP, KRTAP1-3, RAX, ALKBH4, PGRMC1, TNPO2, IFNA8, LOC100505960, MAGEC3, HOXC11, FAM86C1P, PTPRN, FAM224A, ACBD4, SCTR, H4C6, DLGAP2, KIR2DL3, SULT4A1, H4C13, OR2S2,
RFXAP, ADGRE3, OGFR, GRM8, CRX, PDE6C, PGPEP1, SGSH, DSTYK, IPO9, RPL7, ICOSLG, EDA, FLJ20712, TECTA, SRCAP, SYNE1, LTB4R2, SLC4A10, RFPL1, EEF2, LOC100507009, ALX3, FSTL4, KIAA0408,
PIK3R4, NPPA, TRPC5, RAB3GAP2, AZGP1P1, B3GNT4, LCMT2, MTNR1A, AKAP1, HTR7P1, BTN2A3P, ANP32CP, USP22, APOBEC2, EXOSC2, TESPA1, MTMR10, ADM2, LTB4R, PCNX2, TBL1Y, GJC2, KLHL3, MTNAP1, RAVER2,
GNAT1, EXOC7, DLX4, RSL1D1, MAML3, PDE1B, CEACAM4, IL5RA, KRTAP9-9, ZBTB25, OLA1, PVT1, HSP90AB1, CRMP1, ROM1, PIWIL2, SPAST, CDK3, CELF3, ADCY2, KRTAP4-7, COX10, MTREX, NCR1, PAPOLB,
HNF1B, SLC6A6, ADAM18, MLLT10, KCNAB3, EIF3E, CCDC71, WNT6, SPTBN4, ORC4, TLL2, CRHR2, CPLX2, CHRM2, NF1, PPP2R2A, PRR34, TNKS, NRSN2, REG1CP, HPSE2, USH2A, MCM2, PPY, RASGRF1,
AMACR, PTH, SPMAP2, KPNA6, PCDHA10, FOXL1, PURG, CCR4, ZNF471, FGF16, OR11A1, GEM, SART3, MGC13053, RPL22, CCDC33, WNT8B, LOC100127886, UNC93A, ZNF154, RNGTT, CYP2R1, CEACAM21, IL17A, LOC730227,
EFR3B, PARK7, RARS2, LOC100131298, MLXIP, HINT1, RPS8, PLEKHH3, HAUS5, NR6A1, CRYBA1, PAPOLG, CRHR1, AKAP5, PAX4, TRPV6, GCM2, GLRA1, NYX, KCNH1, DNAJC22, MIP, HNRNPA3P1, SYCE1L, SNTB2,
HOXA4, APEX1, ZC3H7B, TNPO3, FOXRED2, ADGRV1, HOXA6, CAMKV, ZNF80, ANAPC13, CACNA1F, NCDN, LHX6, NPEPPS, DARS1, ZNF674, SEC14L4, PADI4, ZNF41, KHDRBS1, ASCL3, ZNF157, OR12D2, CMA1, SLC4A5

Gene set: GAK knockdown 96h PC3
